# GSE208254_4_v_2_irf8_mouse

Organism: Mus musculus (genes given as human orthologs)
Source: Harmonizome dataset RummaGEO Gene Perturbation Signatures
Set type: gene perturbation
Association: gene-gene perturbation associations by differential expression of genes across RNA-seq samples from NCBI GEO
Measurement: gene expression by RNA-seq

cell spleen activated b sorting markers cd11b f4/80 thy1.2 b220+gl7+cd138 thy1.1 irf8 wt sgrna none lps il2 il5 72 hrs vs spleen plasma cell sorting markers cd11b f4/80 thy1.2 b220+/midcd138+thy1.1+ irf8 ko sgrna 1 lps il2 il5 72 hrs (RummaGEO, )

Increased expression (970):
A4GALT, ABCA5, ABCB1, ABCB6, ABHD17B, ACBD5, ACKR3, ACOXL, ACTR3B, ACTRT3, ADAMTSL4, ADAMTSL5, ADGRE5, AGRN, AHR, AKIRIN1, ALCAM, ALG1, ALG11, ALG14, ALG2, ALG3, ALG5, ALPL, AMIGO2,
AMZ2, ANKRD55, ANO3, ANTXR2, ANXA5, AP3S1, APBA3, APCS, APLP1, APOA2, ARF4, ARFGAP1, ARFGAP3, ARFGEF3, ARFIP2, ARHGAP6, ARHGEF10, ARHGEF12, ARHGEF19, ARHGEF25, ARHGEF38, ARID3A, ARL5A, ARMCX3, ARSG,
ASAH1, ASB5, ASCC3, ASIP, ASPH, ASPRV1, ATAT1, ATF4, ATF6, ATF6B, ATG13, ATL2, ATOH8, ATOSA, ATP13A1, ATP6AP1, ATP6AP2, ATP6V0A1, ATP6V0A2, ATP6V0B, ATP6V0C, ATP9A, ATRAID, AUP1, B2M,
B3GALT4, B3GNT9, B4GAT1, BBLN, BCKDK, BCL2L1, BCL2L11, BCL2L15, BET1, BET1L, BHLHA15, BLNK, BMP6, BPGM, BRIP1, BRWD1, BSG, BSPRY, BST2, BTD, BTG2, BTG3, C10orf105, C18orf32, C1GALT1C1,
C1orf74, C6orf15, C6orf62, C6orf89, CACNA1H, CACNA1S, CALCOCO1, CALR, CALU, CAPN5, CBX4, CCDC117, CCDC134, CCDC167, CCDC186, CCDC71L, CCDC88A, CCNL2, CCPG1, CCR10, CCRL2, CCSER2, CD1D, CD28, CD2BP2,
CD81, CD9, CD93, CDC42BPG, CDC42SE2, CDC50A, CDIP1, CDK14, CDK18, CDK2AP2, CDK5RAP3, CDKN2C, CDPF1, CDS1, CDV3, CEBPB, CERS2, CERS6, CHID1, CHPF, CHPF2, CHRNB4, CHST1, CHST11, CIB2,
CIDEA, CILK1, CITED1, CITED2, CITED4, CKAP4, CKB, CLCN2, CLN8, CLPTM1L, CLTB, CMAS, CMPK1, CNKSR3, CNPY2, COCH, COPE, COPG1, COPZ2, COQ9, COX4I2, CPEB3, CPED1, CR1L, CREB3,
CREB3L2, CREBRF, CREG1, CREG2, CRELD2, CREM, CRIP1, CRISP1, CRLF1, CRTAP, CSAD, CTLA4, CTSB, CTSD, CTSK, CTSZ, CTTN, CUBN, CWH43, CXCL12, CXCR4, CYB5R1, CYB5R5, CYP27B1, CYP39A1,
CYTIP, DAD1, DAP, DCAF12, DCLRE1B, DDOST, DDRGK1, DDX17, DEDD2, DENND5B, DERL1, DERL2, DERL3, DGKG, DHDDS, DHRS1, DHRS7, DLL3, DNAJB11, DNAJB2, DNAJB9, DNAJC1, DNAJC25, DNAJC3, DNASE2,
DNM3, DNPEP, DOLK, DPAGT1, DPM3, DPP3, DPYS, DSCAM, DSEL, DSPP, DUSP1, DUSP14, DUSP22, DUSP26, DXO, EAF2, EBP, EDEM1, EDEM2, EDEM3, EEF1AKMT3, EGLN3, EIF5, ELL2, EMC7,
EMILIN1, EMP3, ENDOU, ENTPD1, ENY2, EPAS1, EPCAM, ERGIC1, ERGIC2, ERGIC3, ERLEC1, ERN1, ERO1A, ERO1B, ERP29, ERP44, EVI2A, EVI5, EXOC6B, FAAH, FADS3, FAM117A, FAM194C, FAM3A, FARP2,
FBXO2, FBXW7, FERMT2, FGF11, FGF21, FGFRL1, FICD, FILIP1, FKBP11, FKBP2, FNDC3A, FNDC3B, FOS, FOXO3, FRMPD2, FTL, FTSJ1, FUT1, FYRD1, FZD5, GABARAP, GADD45B, GALK2, GALM, GALNS,
GALNT2, GANAB, GAS2L1, GBA1, GDAP2, GGCX, GGH, GGTA1, GLA, GLB1, GLCCI1, GLIPR1, GLMP, GLP1R, GLRX, GLT8D1, GM2A, GMDS, GMPPA, GMPPB, GNA14, GNAQ, GNAS, GNAZ, GNE,
GNL3, GOLGA1, GOLPH3, GORASP2, GP5, GPAA1, GPM6A, GPNMB, GPR108, GPR155, GPR160, GPR180, GPR19, GPR55, GPX3, GRINA, GSTO1, GUCA1A, GUSB, H1-0, H1-2, H2AC19, H3C13, HAP1, HAPLN4,
HARBI1, HBP1, HCFC2, HDLBP, HERPUD1, HID1, HIPK1, HM13, HMCES, HNRNPLL, HSD11B1, HSD17B8, HSP90B1, HSPA13, HSPA5, HSPB1, HYOU1, ICA1, ICAM2, ID1, IER3IP1, IER5L, IFI27L2, IFNAR2, IFT20,
IFT46, IGF2BP1, IKBIP, IL10, IL13RA1, IL15, IL6ST, IMPDH1, INPP4B, INSIG1, INSL6, IPCEF1, IQCB1, IRAK1, IRF4, IRF7, IRS2, ISG20, ISOC2, ITFG1, ITGA4, ITGB5, ITIH5, ITM2B, ITM2C,
JCHAIN, JMY, JUN, KBTBD12, KCNAB3, KCNK5, KCNK6, KCNMB4, KCNN4, KCTD12, KDELR1, KDELR2, KDELR3, KIAA0513, KIAA1217, KIF19, KIF1C-AS1, KIFC2, KIT, KLC3, KLHDC2, KMT2E, KRT18, KRTCAP2, LAG3,
LAMC2, LAMP2, LAMTOR2, LAPTM4A, LARP1B, LARS2, LAX1, LCORL, LEPROT, LEPROTL1, LGMN, LGR4, LIN7B, LIPG, LIPT2-AS1, LMAN1, LMAN2, LMF1, LMNA, LPAR4, LRATD2, LRP12, LRRC59, LRRC66, LRRN3,
LRTM3, LY6K, LZTS2, MAGED1, MAGEH1, MAGT1, MAMDC2, MAN1A1, MAN1A2, MAN1B1, MAN1C1, MAN2A1, MAN2A2, MANEA, MANF, MAP1LC3A, MAP1LC3B, MAP2K2, MAP3K10, MAPK6, MARCHF5, MARCHF8, MAST1, MAST4, MBD1,
MBNL2, MBOAT2, MCFD2, MCL1, MCOLN2, MCOLN3, MCTS2, MDH1, MEST, METRNL, METTL9, MFSD11, MGAT1, MGAT2, MGLL, MIB1, MIGA1, MINDY1, MISP3, MLEC, MOGS, MORF4L2, MOSPD1, MPC2, MRPL37,
MRPL57, MSI2, MTARC2, MTDH, MTURN, MVB12A, MVB12B, MXD4, MXI1, MYADM, MYCBP, MYDGF, MYL12B, MZB1, N4BP1, NAB2, NANS, NAPA, NAPRT, NARS1, NAT9, NBAS, NBR1, NCK2, NCOA2,
NDFIP1, NDUFA1, NDUFA2, NDUFB9, NEBL, NEK7, NFIC, NFXL1, NHERF2, NID2, NINJ1, NKTR, NME3, NMRAL1, NOX1, NPC2, NPW, NR1D2, NRG2, NRIP1, NRP1, NUCB1, NUDT22, NUDT4, NUGGC,
NXPH4, ODR4, OGFOD2, OGFOD3, OLFML3, OMP, OOSP1, OOSP2, ORMDL3, OS9, OSBPL5, OST4, OSTN, OXCT1, OXR1, P4HA1, P4HA2, P4HB, PAFAH1B3, PAPLN, PAWR, PDCD1, PDIA3, PDIA4, PDIA6,
PDK2, PECR, PEX5L, PGGHG, PGM3, PHYHD1, PIGT, PIK3CG, PIM1, PINK1, PKDCC, PLA2G12A, PLA2G6, PLBD2, PLD3, PLEKHG3, PLOD3, PLPP5, PLS1, PNRC1, POFUT2, POMT2, PON1, PON2, PON3,
POU2AF1, POU6F1, PPIB, PPP1R9B, PPP2R5A, PPP2R5B, PPP3CC, PPT1, PPT2, PRADC1, PRAF2, PRCP, PRDX4, PREB, PRKCSH, PRLR, PRMT2IP, PRR5, PRRC1, PRRG4, PRSS16, PSD3, PSEN1, PSENEN, PTGR1,
PTK2B, PTP4A2, PTPN21, PTPN22, PTPRE, PTPRF, PYCR1, PYCR2, QPCTL, RAB26, RAB2A, RAB3A, RAB3B, RAB3D, RAB4A, RABAC1, RABGEF1, RABGGTA, RABL6, RAP1A, RAPH1, RASIP1, RBM47, RC3H1, RCBTB2,
RDH10, REEP5, REXO2, RGCC, RGS10, RHOB, RHOBTB1, RHPN2, RILPL1, RIMS2, RINT1, RIPPLY3, RNASEH2C, RNASEK, RNF122, RNF123, RNF185, RNF5, RPL10, RPL36AL, RPL41, RPN1, RPN2, RPS14, RPS24,
RPS27A, RPS27L, RPS6KA2, RRAGA, RRBP1, RSPH9, RSRP1, RTKN, RUFY3, RUSC1, S100A1, SACK1H, SAMHD1, SAPCD2, SAR1A, SAR1B, SARAF, SCFD2, SCPEP1, SCT, SCUBE1, SCYL1, SDC1, SDC3, SDF2,
SDF2L1, SDF4, SEC11C, SEC13, SEC14L2, SEC22B, SEC23A, SEC24A, SEC24D, SEC31A, SEC61A1, SEC61B, SEC61G, SEC62, SEC63, SEL1L, SELENOF, SELENOK, SELENOM, SELENOP, SELENOS, SELPLG, SEMA3F, SEMA4C, SEPTIN5,
SEPTIN8, SERF2, SERINC1, SERINC3, SERP1, SERPINB12, SERPINF2, SERPINI1, SFI1, SFMBT2, SFT2D2, SH3BP2, SHROOM1, SIL1, SIRPA, SIX5, SLA, SLAMF7, SLAMF9, SLC12A4, SLC15A2, SLC16A3, SLC16A5, SLC16A6, SLC17A5,
SLC17A7, SLC17A9, SLC1A1, SLC1A5, SLC22A17, SLC25A34, SLC26A2, SLC30A7, SLC33A1, SLC35A2, SLC35B1, SLC35E1, SLC35F5, SLC35H1, SLC37A3, SLC38A10, SLC39A11, SLC39A13, SLC39A4, SLC39A7, SLC3A2, SLC41A1, SLC44A1, SLC46A3, SLC48A1,
SLC50A1, SLC52A3, SLC66A3, SLC75A1, SLC7A8, SLCO5A1, SLPI, SMAD3, SMPD1, SMPDL3B, SND1, SNX14, SNX9, SOCS2, SPAG6, SPCS1, SPCS2, SPINT2, SPTY2D1, SRGN, SRMS, SRP19, SRP68, SRP9, SRPRA,
SRPRB, SS18L2, SSR1, SSR2, SSR3, SSR4, ST14, ST6GAL1, ST7, ST8SIA6, STARD3NL, STK25, STK32C, STON2, STT3A, STX5, SUB1, SURF4, SV2B, SYVN1, TACC2, TAPBP, TAPBPL, TBC1D15, TBL2,
TCEAL9, TEAD1, TECR, TENT5C, TG, TGFB2, THBD, THEMIS2, THNSL2, THY1, TIGIT, TIMM17B, TIMM21, TKTL1, TLE2, TM2D2, TM9SF1, TM9SF2, TM9SF3, TMBIM4, TMBIM6, TMCC1, TMED1, TMED10, TMED2,
TMED3, TMED6, TMED9, TMEM100, TMEM120A, TMEM140, TMEM150A, TMEM154, TMEM160, TMEM167A, TMEM176A, TMEM176B, TMEM181, TMEM184B, TMEM184C, TMEM191C, TMEM192, TMEM198, TMEM205, TMEM208, TMEM214, TMEM219, TMEM234, TMEM248, TMEM258,
TMEM37, TMEM39A, TMEM47, TMEM59, TMEM65, TMEM82, TMEM9, TMEM97, TMTC4, TNFRSF17, TNFRSF1A, TNIP2, TNRC6B, TNS3, TOP1, TOR2A, TP53I11, TP53INP1, TP53INP2, TPST1, TPST2, TRABD, TRAM1, TRAM2, TRAPPC2L,
TRH, TRIB1, TRIM24, TRIP11, TRPT1, TSPAN13, TSPAN15, TSPO, TSPYL2, TSSC4, TTC13, TTC39C, TTC7B, TTC9, TUBB6, TVP23B, TXNDC11, TXNDC15, TXNDC5, UAP1, UBA5, UBAC2, UBE2E3, UBE2H, UBE2J1,
UBE4A, UBL5, UBXN4, UCHL1, UFM1, UFSP2, UNC13B, UNC50, UQCRQ, USO1, USP16, VAMP2, VAMP3, VAV3, VEGFA, VPS26B, VPS37C, VSIG10L, VSIR, WBP1, WDR45, WFS1, WIPI1, WSB2, XBP1,
YARS1, YBX2, YIF1B, YIPF2, YIPF3, YIPF5, YIPF6, ZBTB38, ZDHHC14, ZFP36, ZFYVE21, ZMPSTE24, ZMYND11, ZNF219, ZNF25, ZNF260, ZNF516, ZNF652, ZNF768, ZNRF3

Study: GSE208254
Link: https://rummageo.com/term-search?q=GSE208254
